Gene list: BB-21-KE77_1uM
Species: Homo sapiens
Database: Harmonizome dataset NIBR DRUG-seq U2OS MoA Box Gene Expression Profiles
Description: Dose=1uM, Enzastaurin, Protein Kinase PKC beta Inhibitors;Angiogenesis Inhibitors;Inhibitors of Signal Transduction Pathways targeting PRKCB, PRKCH, PRKCZ, RPS6KB1 (Novartis, 176167)
Link: https://pubchem.ncbi.nlm.nih.gov/compound/176167
Set type: drug perturbation
Association: gene-drug perturbation associations by differential expression of gene following drug perturbation
Measurement: gene expression by RNA-seq

Increased expression (24):
GAPDH, FAU, UBC, RHOG, BLVRB, TUBA1B, RPS5, ARHGEF39, NAXE, S100A6, RPL35, NDUFB11, RPLP2, RPS9, PFDN2, NDUFB9, MT1E, GSTP1, TIMM10, SNRPD3, PSMB6, TUBB4B, UBL5, NDUFA3

Decreased expression (1):
SAMHD1
